# Selinexor _PANC-1

Organism: Homo sapiens
Source: Harmonizome dataset Tahoe Therapeutics Tahoe 100M Perturbation Atlas
Set type: drug perturbation
Association: gene-drug perturbation associations by differential expression of gene following drug perturbation
Measurement: gene expression by RNA-seq

Selinexor perturbation in PANC-1 cell line (Tahoe Therapeutics)

Increased expression (100):
- KCNMA1 (potassium calcium-activated channel subfamily M alpha 1)
- DST (dystonin)
- FNDC3B (fibronectin type III domain containing 3B)
- PCLO (piccolo presynaptic cytomatrix protein)
- SAMD4A (sterile alpha motif domain containing 4A)
- MACF1 (microtubule actin crosslinking factor 1)
- INTS6 (integrator complex subunit 6)
- PTK2 (protein tyrosine kinase 2)
- HSP90AA1 (heat shock protein 90 alpha family class A member 1)
- MT2A (metallothionein 2A)
- IMMP2L (inner mitochondrial membrane peptidase subunit 2)
- GALNT18 (polypeptide N-acetylgalactosaminyltransferase 18)
- XPO1 (exportin 1)
- SLC35F3 (solute carrier family 35 member F3)
- ARID1B (AT-rich interaction domain 1B)
- PITPNC1 (phosphatidylinositol transfer protein cytoplasmic 1)
- RABGAP1L (RAB GTPase activating protein 1 like)
- MAGI2 (membrane associated guanylate kinase, WW and PDZ domain containing 2)
- EXOC4 (exocyst complex component 4)
- LPP (LIM domain containing preferred translocation partner in lipoma)
- SMYD3 (SET and MYND domain containing 3)
- VPS13B (vacuolar protein sorting 13 homolog B)
- EXT1 (exostosin glycosyltransferase 1)
- APLP2 (amyloid beta precursor like protein 2)
- HDAC9 (histone deacetylase 9)
- UTRN (utrophin)
- ASAP1 (ArfGAP with SH3 domain, ankyrin repeat and PH domain 1)
- RNF220 (ring finger protein 220)
- SEPTIN9 (septin 9)
- TXNRD1 (thioredoxin reductase 1)
- SQSTM1 (sequestosome 1)
- EIF4G3 (eukaryotic translation initiation factor 4 gamma 3)
- EIF4G2 (eukaryotic translation initiation factor 4 gamma 2)
- AHNAK (AHNAK nucleoprotein)
- ASPH (aspartate beta-hydroxylase)
- SAMD4B (sterile alpha motif domain containing 4B)
- HUWE1 (HECT, UBA and WWE domain containing E3 ubiquitin protein ligase 1)
- DOCK1 (dedicator of cytokinesis 1)
- HNRNPA2B1 (heterogeneous nuclear ribonucleoprotein A2/B1)
- PDE3B (phosphodiesterase 3B)
- BICD1 (BICD cargo adaptor 1)
- ASAP2 (ArfGAP with SH3 domain, ankyrin repeat and PH domain 2)
- ZNF780B (zinc finger protein 780B)
- AGAP1 (ArfGAP with GTPase domain, ankyrin repeat and PH domain 1)
- GPRC5A (G protein-coupled receptor class C group 5 member A)
- PCCA (propionyl-CoA carboxylase subunit alpha)
- MAML3 (mastermind like transcriptional coactivator 3)
- FGD4 (FYVE, RhoGEF and PH domain containing 4)
- PUM1 (pumilio RNA binding family member 1)
- THSD4 (thrombospondin type 1 domain containing 4)
- PKM (pyruvate kinase M1/2)
- HDAC8 (histone deacetylase 8)
- AKT2 (AKT serine/threonine kinase 2)
- WWOX (WW domain containing oxidoreductase)
- RNF150 (ring finger protein 150)
- NAV2 (neuron navigator 2)
- POLR2A (RNA polymerase II subunit A)
- STAT1 (signal transducer and activator of transcription 1)
- ERBIN (erbb2 interacting protein)
- INPP4B (inositol polyphosphate-4-phosphatase type II B)
- BIRC3 (baculoviral IAP repeat containing 3)
- DMXL1 (Dmx like 1)
- RAD51B (RAD51 paralog B)
- HSPA8 (heat shock protein family A (Hsp70) member 8)
- PRTG (protogenin)
- ZSWIM6 (zinc finger SWIM-type containing 6)
- DNAH14 (dynein axonemal heavy chain 14)
- CDC42BPA (CDC42 binding protein kinase alpha)
- HSPA9 (heat shock protein family A (Hsp70) member 9)
- TEAD1 (TEA domain transcription factor 1)
- WDR27 (WD repeat domain 27)
- PRG2 (proteoglycan 2, pro eosinophil major basic protein)
- ATRX (ATRX chromatin remodeler)
- ACAP2 (ArfGAP with coiled-coil, ankyrin repeat and PH domains 2)
- EXOC6B (exocyst complex component 6B)
- NFAT5 (nuclear factor of activated T cells 5)
- FAT1 (FAT atypical cadherin 1)
- NHSL1 (NHS like 1)
- BMPR2 (bone morphogenetic protein receptor type 2)
- BRD2 (bromodomain containing 2)
- TRIM66 (tripartite motif containing 66)
- VTI1A (vesicle transport through interaction with t-SNAREs 1A)
- PIK3R3 (phosphoinositide-3-kinase regulatory subunit 3)
- FTL (ferritin light chain)
- TBC1D5 (TBC1 domain family member 5)
- SPTAN1 (spectrin alpha, non-erythrocytic 1)
- EIF2AK2 (eukaryotic translation initiation factor 2 alpha kinase 2)
- VMP1 (vacuole membrane protein 1)
- SMAD3 (SMAD family member 3)
- SFPQ (splicing factor proline and glutamine rich)
- HIVEP2 (HIVEP zinc finger 2)
- CUX1 (cut like homeobox 1)
- SATB2 (SATB homeobox 2)
- YWHAG (tyrosine 3-monooxygenase/tryptophan 5-monooxygenase activation protein gamma)
- ATXN1 (ataxin 1)
- ATG10 (autophagy related 10)
- ZNF638 (zinc finger protein 638)
- GALNT10 (polypeptide N-acetylgalactosaminyltransferase 10)
- ARHGEF28 (Rho guanine nucleotide exchange factor 28)
- ZC3H12B (zinc finger CCCH-type containing 12B)

Decreased expression (100):
- PTMA (prothymosin alpha)
- RPS16 (ribosomal protein S16)
- ERRFI1 (ERBB receptor feedback inhibitor 1)
- HSP90B1 (heat shock protein 90 beta family member 1)
- HSPA5 (heat shock protein family A (Hsp70) member 5)
- FBL (fibrillarin rRNA 2'-O-methyltransferase)
- SPAG9 (sperm associated antigen 9)
- TMEM123 (transmembrane protein 123)
- GOLGA4 (golgin A4)
- ITGB1 (integrin subunit beta 1)
- H1-0 (H1.0 linker histone)
- TM4SF1 (transmembrane 4 L six family member 1)
- TAF1D (TATA-box binding protein associated factor, RNA polymerase I subunit D)
- ATP13A3 (ATPase 13A3)
- WWTR1 (WW domain containing transcription regulator 1)
- CANX (calnexin)
- SMG1 (SMG1 nonsense mediated mRNA decay associated PI3K related kinase)
- RPS24 (ribosomal protein S24)
- GARS1 (glycyl-tRNA synthetase 1)
- UBC (ubiquitin C)
- VCL (vinculin)
- BIRC2 (baculoviral IAP repeat containing 2)
- NAP1L1 (nucleosome assembly protein 1 like 1)
- TMEM41B (transmembrane protein 41B)
- S100A6 (S100 calcium binding protein A6)
- GAPDH (glyceraldehyde-3-phosphate dehydrogenase)
- BIRC6 (baculoviral IAP repeat containing 6)
- MORF4L2 (mortality factor 4 like 2)
- SNX14 (sorting nexin 14)
- KLF6 (KLF transcription factor 6)
- PABPC1 (poly(A) binding protein cytoplasmic 1)
- PHLDA1 (pleckstrin homology like domain family A member 1)
- CD44 (CD44 molecule (IN blood group))
- ANLN (anillin, actin binding protein)
- WDR45B (WD repeat domain 45B)
- SERPINE1 (serpin family E member 1)
- NPM1 (nucleophosmin 1)
- AKAP12 (A-kinase anchoring protein 12)
- SBF2 (SET binding factor 2)
- ADGRG6 (adhesion G protein-coupled receptor G6)
- PSMC4 (proteasome 26S subunit, ATPase 4)
- SEMA4B (semaphorin 4B)
- ZCCHC7 (zinc finger CCHC-type containing 7)
- ACTG1 (actin gamma 1)
- COXFA4L3 (cytochrome c oxidase associated subunit FA4L3)
- CD109 (CD109 molecule)
- SCD (stearoyl-CoA desaturase)
- YBX1 (Y-box binding protein 1)
- ACBD3 (acyl-CoA binding domain containing 3)
- SUCO (SUN domain containing ossification factor)
- SEC24A (SEC24 homolog A, COPII component)
- TMSB10 (thymosin beta 10)
- DGKD (diacylglycerol kinase delta)
- ZFP36 (ZFP36 zinc finger CCCH-type)
- BMAL2 (basic helix-loop-helix ARNT like 2)
- TPT1 (tumor protein, translationally-controlled 1)
- RSL1D1 (ribosomal L1 domain containing 1)
- SRP54 (signal recognition particle 54)
- TAX1BP1 (Tax1 binding protein 1)
- SEC63 (SEC63 protein translocation regulator)
- RAP1B (RAP1B, member of RAS oncogene family)
- RPLP0 (ribosomal protein lateral stalk subunit P0)
- IPO7 (importin 7)
- RTN4 (reticulon 4)
- ACSL4 (acyl-CoA synthetase long chain family member 4)
- RASA2 (RAS p21 protein activator 2)
- SF3B2 (splicing factor 3b subunit 2)
- SMURF1 (SMAD specific E3 ubiquitin protein ligase 1)
- RAD21 (RAD21 cohesin complex component)
- MAP3K2 (mitogen-activated protein kinase kinase kinase 2)
- ZNF217 (zinc finger protein 217)
- TRA2A (transformer 2 alpha homolog)
- MARF1 (meiosis regulator and mRNA stability factor 1)
- RPL36A (ribosomal protein L36a)
- TM9SF3 (transmembrane 9 superfamily member 3)
- PDIA6 (protein disulfide isomerase family A member 6)
- TCEA1 (transcription elongation factor A1)
- USP3 (ubiquitin specific peptidase 3)
- CD2AP (CD2 associated protein)
- KPNB1 (karyopherin subunit beta 1)
- LOC112694756 (uncharaterized LOC112694756)
- RAB1A (RAB1A, member RAS oncogene family)
- LCORL (ligand dependent nuclear receptor corepressor like)
- ADAM17 (ADAM metallopeptidase domain 17)
- KDM3A (lysine demethylase 3A)
- MARCHF6 (membrane associated ring-CH-type finger 6)
- PTGES3 (prostaglandin E synthase 3)
- NUCKS1 (nuclear casein kinase and cyclin dependent kinase substrate 1)
- CLINT1 (clathrin interactor 1)
- PJA2 (praja ring finger ubiquitin ligase 2)
- CMSS1 (cms1 ribosomal small subunit homolog)
- PDIA4 (protein disulfide isomerase family A member 4)
- COPA (coat protein complex I subunit alpha)
- EIF3K (eukaryotic translation initiation factor 3 subunit K)
- DDX50 (DExD-box helicase 50)
- SLC4A7 (solute carrier family 4 member 7)
- CHD1 (chromodomain helicase DNA binding protein 1)
- NOP58 (NOP58 ribonucleoprotein)
- NIPSNAP2 (nipsnap homolog 2)
- YWHAZ (tyrosine 3-monooxygenase/tryptophan 5-monooxygenase activation protein zeta)
